# MCF7 S-RUXOLITINIB 100NM 24H

Organism: Homo sapiens
Source: Enrichr library Sciplex Drug Perturbation Signatures 2025
Set type: genes differentially expressed after treatment with a drug or compound
Resource: https://jaspar.elixir.no/

Up-regulated or higher (498):
ABCC5, ABHD12, ABLIM1, ACTN4, ACTR10, ACTR3, ADAM17, ADAMTS19, ADI1, ADNP, ADRM1, AGAP1, AHNAK, AKAP9, ALCAM, AMFR, ANK3, ANXA2, AP1G1, AP3S1, AP5S1, APLP2, APPL2, ARFGEF1, ARHGAP1,
ARHGAP24, ARHGAP32, ARHGEF3, ARID2, ARL15, ARL6IP1, ARMH3, ASTN2, ASXL2, ATF6, ATG7, ATL2, ATOSA, ATP1B3, ATP2B4, ATP5MF, ATP5MJ, ATP6V0D1, ATP6V1G1, ATP8B2, ATRX, ATXN7, AURKA, BASP1, BAZ2B,
BBS4, BCAS3, BCAS4, BICRAL, BIRC6, BRI3BP, CAB39, CALCR, CALM1, CAND1, CAP1, CBX4, CCDC137, CCDC47, CCDC6, CCSER1, CD151, CHEK2, CLASP2, CLDN3, CLDN7, CLIC4, CLIP1, CLPTM1, CMYA5,
CNKSR3, CNOT10, CNST, COL4A5, COPA, CORO7-PAM16, COX5B, COX7A2, CPEB2, CRCP, CRYBG1, CSNK1A1, CSNK1G3, CSPP1, CSRP1, CSTPP1, CTNNA3, CTSA, CTSD, CUEDC1, CXCL12, CYFIP2, DCLRE1B, DDAH1, DENND4C,
DHCR24, DHCR7, DIAPH2, DIS3L2, DLC1, DNAAF9, DNAJB6, DNAJC2, DNAJC21, DNMBP, DPF2, DPP3, DRAM1, DSPP, DST, DSTN, DUSP5, ECT2, EEA1, EGFR, EIF2AK1, EIF4G2, ELAPOR1, ELAPOR2, ELOF1,
ELOVL2, ELP3, ENPEP, ENSA, EPB41L1, ERBB4, ERC1, ERC2, ERGIC3, ERMP1, ESR1, ESYT2, EVI5, EXOC2, EXOC4, EXOC6B, F11R, FAF2, FAM107B, FAXDC2, FBXO33, FBXO34, FDFT1, FDPS, FERMT2,
FGF12, FKBP8, FLNB, FOXN3, FXYD3, FZR1, GALNT6, GATAD2B, GIPC1, GNAI2, GNAS, GNB1, GOLGB1, GOLM2, GPC6, GPHRA, GPR137, GPRC5A, GPS2, GREB1L, GRHL2, GRIK5, GSN, GSTM3, H2AC6,
H2BC8, H4C8, HECW2, HIF1A, HLCS, HMGCR, HMGCS1, HOMER2, HOOK3, HPCAL1, HSDL2, IBTK, IGFBP5, IKBIP, INSIG1, IP6K1, IP6K2, IPPK, IRS2, ITGB1, ITPKC, ITPR2, ITPRID2, ITSN1, JAK1,
JAZF1, JUN, KATNBL1, KDM5B, KIAA1958, KIF5B, KLF10, KLF3, KLHL24, KMT2C, KPNA4, KPNA6, KRT18, KTN1, LAMP2, LAMTOR4, LANCL2, LARP1, LARP4, LCOR, LDLR, LEO1, LITAF, LMBR1, LMNA,
LPCAT1, LRMDA, LRP1B, LSM14A, LTAP1, LTBP1, LY6E, MACC1, MACF1, MACO1, MACROD2, MAN1A1, MAN2A1, MAP2K2, MAP3K1, MAP3K14, MAP4K3, MAP7, MAPKAPK5, MARCHF10, MBNL1, MED13, MEIS1, MIDEAS, MLF1,
MON1B, MSI2, MTF2, MTIF2, MTMR6, MTREX, MYO1B, MYOF, NAA25, NARS2, NCOA3, NDUFS6, NEDD9, NEK7, NIPBL, NMD3, NPAS2, NPEPPS, NPTN, NQO1, NR2C2, NRG3, NRIP1, NSD3, NXNL2,
OGA, OPHN1, OS9, OVOL2, PACS1, PALLD, PAN3, PARD6B, PAWR, PBLD, PBX1, PCDH7, PDCD6IP, PDE4D, PDZD8, PGAP6, PGP, PGR, PHF21A, PHGDH, PIK3C2A, PIK3C2B, PIK3R1, PITPNC1, PLCH1,
PLCXD3, PLEC, PLEKHA5, PLIN3, PLXDC2, PLXND1, PNKD, PPDPF, PPIB, PPM1D, PPP1CA, PPP1R12A, PPP1R13B, PPP1R2, PPP4R3B, PRICKLE2, PRKG1, PROC, PRR14L, PRRC2C, PRRG4, PRUNE2, PRXL2A, PTEN, PTK2,
PTMA, PTPN12, PTPRE, PTPRF, PTPRG, PTPRK, R3HDM1, RAB10, RAB11FIP3, RAB14, RABEP1, RABGAP1, RAD23B, RALGAPA2, RALGPS2, RAPGEF2, RAPH1, RASEF, RASGEF1B, RC3H1, RCAN2, REEP3, RELL1, RERE, RGS17,
RGS6, RHOBTB3, RHPN2, RNF111, RNF121, RNPS1, ROCK1, ROCK2, RPL18, RPL23A, RPL27A, RPLP0, RPS5, RRM2, RSRC1, RTN3, RUVBL2, SACK1B, SBF2, SCAF11, SCARB2, SCUBE2, SDC4, SDCCAG8, SEC24B,
SEC62, SECISBP2L, SEMA5A, SERPINE1, SFI1, SFTPA2, SFXN2, SH2B1, SH3BP5, SH3GL1, SH3RF1, SLC12A9, SLC24A3, SLC25A25, SLC25A5, SLC2A1, SLC37A1, SLC38A10, SLC38A2, SLC38A6, SLC39A10, SLC39A6, SLC6A4, SMC5, SMURF1,
SOS1, SOS2, SPICE1, SPINT1, SPNS1, SPOPL, SPTAN1, SPTSSB, SQLE, SQSTM1, SRGAP1, SSH2, ST3GAL1, ST6GALNAC2, STAG2, STARD10, STK38, STK38L, STRN3, STX12, SULF2, SUPT20H, SYNGAP1, SYNJ2, SYTL5,
TAF2, TAF7, TANC2, TBC1D5, TBL1X, TDP1, TEX14, TEX2, THADA, THBS1, THOC2, TIMP3, TIPARP, TMED3, TMED4, TMEM205, TMF1, TMSB10, TNPO3, TOP6BL, TOPBP1, TP53BP1, TPM1, TPM4, TRA2B,
TRAFD1, TRERF1, TRIM37, TRIO, TSC22D2, TSG101, TSPAN15, TUBB4B, TUBGCP2, TUFT1, TYW1B, UBAP2, UBC, UBE2A, UBE2B, UBE2H, UBE2R2, UBE4A, UBL3, UBR4, UBR7, UFL1, UGDH, UQCRQ, USP3,
USP34, USP54, VCL, VMP1, VPS13B, VPS13D, VPS51, WAC, WDR20, WEE1, WWOX, XIAP, XYLT2, YPEL2, YWHAQ, YWHAZ, ZBTB4, ZHX3, ZNF217, ZNF394, ZNF516, ZZEF1, ZZZ3

Down-regulated or lower (499):
ABAT, ABHD2, ABL1, ABL2, ABR, ACSL3, ACTG1, ADAR, ADCY9, AEBP2, AGO2, AGO3, AGR2, ALMS1, ANAPC5, ANKRD11, ANKRD12, ANKRD27, APBB2, APPBP2, APRT, AQR, ARHGAP11B, ARID4A, ARID4B,
ASCC2, ASCC3, ASH1L, ASXL1, ATP5MC1, ATP8B1, ATP9A, ATXN1, BAG1, BCLAF1, BDP1, BFAR, BMP7, BOD1L1, BPTF, BRD4, BRIP1, BZW2, CACNA1C, CACUL1, CAMKMT, CANX, CASZ1, CBFA2T2, CBFA2T3,
CCDC14, CCDC148, CCDC170, CCND1, CCNI, CDC14A, CDC42BPB, CDC42SE2, CDK17, CDPF1, CDR2, CDYL, CEP95, CFAP44, CFDP1, CHD1, CHD7, CLASP1, CLIC1, CLTC, CMC2, CMIP, CMSS1, CNOT4, COMMD1,
COX4I1, CPEB3, CPT1A, CRIP2, CTNND2, CUL1, CUX1, CYB561, CYBA, DAAM1, DCAF10, DCAF7, DDX42, DDX6, DEK, DHDDS, DHRS7B, DHX57, DIAPH1, DIP2B, DLG1, DNAJC1, DNMT1, DOCK1, DPH6,
DSCAM, ECE1, EEF2, EFR3A, EIF2AK2, EIF3H, EIF4B, EMC3, EMCN, ENAH, ENOSF1, EPHA4, EPHB4, EPPK1, EPS15L1, ERBB3, ERBIN, ESRP1, ESYT1, EVL, FAM168A, FAM234A, FANCD2, FARP1, FBXL17,
FBXL18, FER, FLNA, FLOT1, FOCAD, FOXP1, FRYL, GABPB2, GALK2, GAPDH, GATA3, GATAD2A, GDE1, GFRA1, GLO1, GLYR1, GMDS, GNAQ, GPATCH8, GPBP1, GREB1, GSE1, GTF2IRD1, GTPBP4, H3-3B,
H4C3, HACD3, HCFC1, HEATR1, HEATR6, HECTD4, HELZ, HELZ2, HEXA, HEXB, HIBADH, HIBCH, HIVEP3, HLTF, HM13, HMCN1, HMGB1, HMGN1, HNRNPC, HNRNPD, HNRNPU, HP1BP3, HSH2D, HSP90AA1, HSP90AB1,
HSPA8, HSPA9, IFI27, IFITM3, IGF1R, IGSF1, IL17RA, ILF3, INO80, INO80D, INO80E, INPP4B, INTS2, IRS1, ISG15, IVD, JARID2, JUP, KANK2, KAT6B, KCTD13, KDELR1, KDM2A, KIAA0586, KIF13A,
KIF20B, KIF3B, KLHL20, KMT2A, KRT19, KYNU, LATS1, LCORL, LDHA, LGALS3BP, LLGL2, LOC112694756, LRBA, LRRFIP1, MACROD1, MAD1L1, MAP3K20, MAP4K5, MAPK1IP1L, MAPKAP1, MARCHF6, MASTL, MCM4, MECP2, MED13L,
MFSD12, MICU2, MIPOL1, MKI67, MLPH, MON2, MORF4L1, MRPL13, MRPS34, MSH2, MTDH, MTHFD1, MTHFD1L, MTSS1, MYBL1, MYCBP2, MYO16, MYO5C, N4BP2, NAA15, NACA, NALF1, NAP1L1, NAV1, NBEAL1,
NCAM2, NCAPD2, NCOA1, NCOR1, NDC1, NDUFAF2, NEBL, NEDD4, NEDD4L, NEO1, NFIB, NFX1, NHSL1, NIPAL2, NME1, NOL4L, NOP56, NOP58, NOTCH3, NPAS3, NPDC1, NR2F2, NRP1, NSMCE2, NUDCD3,
NUMB, NUP160, OAS3, OSBPL10, P4HB, PA2G4, PALS1, PARP14, PBX3, PCBD2, PCM1, PCNT, PCNX2, PCNX4, PDIA6, PDS5A, PDSS2, PDXDC1, PFKP, PFN1, PHF14, PIAS1, PIEZO1, PITPNA, PITPNB,
PKM, PLBD2, PLCB1, PLXNA4, PMEPA1, PMP22, POLA2, POLK, POTEF, PPCDC, PPM1G, PPM1H, PPP4R3A, PRC1, PREX1, PRKDC, PRPSAP1, PRR11, PRRC2A, PRRC2B, PSMA3, PSMD6, PSMD8, PSPC1, PTPN4,
PTPRA, R3HDM2, RAB1B, RAB30, RAB3GAP2, RAD18, RAD51B, RAD51C, RAP1GDS1, RBPJ, RBPMS, RDX, RERG, REST, REV3L, RFWD3, RIGI, RMND5B, RNASE12, RNF115, RNF216, RORA, RPL12, RPL13A, RPL15,
RPL18A, RPL23, RPL35A, RPL37, RPL38, RPL7L1, RPLP1, RPS14, RPS15, RPS19, RPS24, RPS25, RPS27A, RPS29, RPS4X, RPS6, RPS6KB1, RPS8, RPSA, RPTOR, RUFY2, RUNX1, RXRA, SAE1, SBNO1,
SCAF1, SCFD2, SCLT1, SCYL1, SDC1, SDK1, SEMA3C, SENP6, SEPTIN9, SET, SFPQ, SH3BGRL, SHISA9, SIDT1, SIN3A, SIPA1L3, SKA2, SLC20A2, SLC25A1, SLC25A43, SLC4A7, SLC7A2, SLC9A7, SLCO3A1, SMARCC1,
SMC4, SNRNP70, SNRPA, SNX5, SOX4, SPIRE1, SPTLC2, SRBD1, SRPK2, SRRM1, SRRM2, SRSF4, ST8SIA6, STAT1, STC2, STK24, STRBP, STX6, STX8, SUGP2, SUPT16H, SVIL, SYNCRIP, SYNE2, SYT1,
SYTL2, TAF15, TASOR2, TCF12, TCF25, TCF7L2, TET2, THOC7, THSD4, TIAM1, TLE1, TMEM164, TMOD3, TMPO, TNKS2, TOP1, TOP2B, TPD52L1, TPR, TPT1, TRAP1, TRIM25, TRIM28, TRIM33, TRIM56,
TRIP12, TRPC1, TRPS1, TRRAP, TTC28, TTC3, TUBA1B, TUG1, UACA, UBA1, UBB, UBE2D3, UBE2O, UBE2V2, UBR5, UGGT2, UIMC1, ULK1, UQCRC1, USP15, USP9X, VAC14, VAPA, VAPB, VAV2,
VPS35, VPS41, VSIG10, VTA1, VTI1A, WDHD1, WDR62, WDR73, WWC1, XBP1, XPO4, XPO7, XPOT, XRCC5, ZER1, ZFHX3, ZFYVE9, ZHX2, ZMIZ1, ZMYND8, ZNF148, ZNF407, ZNF652, ZNFX1
